Organism: Homo sapiens
Source: Enrichr library LINCS L1000 Chem Pert
Set type: genes differentially expressed after treatment with a drug or compound
Resource: https://clue.io/

Up-regulated or higher (80):
- AAK1 (AP2 associated kinase 1)
- AASS (aminoadipate-semialdehyde synthase)
- ADH5 (alcohol dehydrogenase 5 (class III), chi polypeptide)
- ADRA1A (adrenoceptor alpha 1A)
- AHNAK (AHNAK nucleoprotein)
- ALDOB (aldolase, fructose-bisphosphate B)
- AMDHD2 (amidohydrolase domain containing 2)
- ANKRD10 (ankyrin repeat domain 10)
- AP2S1 (adaptor related protein complex 2 subunit sigma 1)
- APOE (apolipoprotein E)
- AURKA (aurora kinase A)
- BAX (BCL2 associated X, apoptosis regulator)
- BAZ2A (bromodomain adjacent to zinc finger domain 2A)
- BBS4 (Bardet-Biedl syndrome 4)
- BSPRY (B-box and SPRY domain containing)
- C2CD2L (C2CD2 like)
- C6orf62 (chromosome 6 open reading frame 62)
- CAPNS1 (calpain small subunit 1)
- CAPZA2 (capping actin protein of muscle Z-line subunit alpha 2)
- CCKBR (cholecystokinin B receptor)
- CCL17 (C-C motif chemokine ligand 17)
- CD44 (CD44 molecule (IN blood group))
- CDHR1 (cadherin related family member 1)
- CENPC (centromere protein C)
- CEP97 (centrosomal protein 97)
- CYCS (cytochrome c, somatic)
- DAP (death associated protein)
- DCLK1 (doublecortin like kinase 1)
- DICER1 (dicer 1, ribonuclease III)
- DNTTIP2 (deoxynucleotidyltransferase terminal interacting protein 2)
- DPF2 (double PHD fingers 2)
- DTL (denticleless E3 ubiquitin protein ligase adapter)
- EIF4B (eukaryotic translation initiation factor 4B)
- EML3 (EMAP like 3)
- EPOR (erythropoietin receptor)
- ERLIN1 (ER lipid raft associated 1)
- FAM234B (family with sequence similarity 234 member B)
- FNBP1 (formin binding protein 1)
- FOXC2 (forkhead box C2)
- HAUS7 (HAUS augmin like complex subunit 7)
- HNRNPL (heterogeneous nuclear ribonucleoprotein L)
- HSP90B1 (heat shock protein 90 beta family member 1)
- HSPH1 (heat shock protein family H (Hsp110) member 1)
- HUNK (hormonally up-regulated Neu-associated kinase)
- IGHM (immunoglobulin heavy constant mu)
- IL16 (interleukin 16)
- IL17RC (interleukin 17 receptor C)
- JMJD7 (jumonji domain containing 7)
- KIF5C (kinesin family member 5C)
- LAP3 (leucine aminopeptidase 3)
- LOC644450
- MBNL1 (muscleblind like splicing regulator 1)
- MIS18A (MIS18 kinetochore protein A)
- MPIG6B (megakaryocyte and platelet inhibitory receptor G6b)
- NPBWR2 (neuropeptides B and W receptor 2)
- NR0B2 (nuclear receptor subfamily 0 group B member 2)
- NR2F6 (nuclear receptor subfamily 2 group F member 6)
- NREP (neuronal regeneration related protein)
- PAGR1 (PAXIP1 associated glutamate rich protein 1)
- PHGDH (phosphoglycerate dehydrogenase)
- PMPCA (peptidase, mitochondrial processing subunit alpha)
- PRPF18 (pre-mRNA processing factor 18)
- PTK2B (protein tyrosine kinase 2 beta)
- RARB (retinoic acid receptor beta)
- REG1CP (regenerating family member 1 gamma, pseudogene)
- SH3BP5 (SH3 domain binding protein 5)
- ST3GAL6 (ST3 beta-galactoside alpha-2,3-sialyltransferase 6)
- STX1A (syntaxin 1A)
- SYNGR3 (synaptogyrin 3)
- TADA3 (transcriptional adaptor 3)
- TAF4 (TATA-box binding protein associated factor 4)
- TCF12 (transcription factor 12)
- TCP11L1 (t-complex 11 like 1)
- UBE2C (ubiquitin conjugating enzyme E2 C)
- UBQLN2 (ubiquilin 2)
- VWA7 (von Willebrand factor A domain containing 7)
- WASHC3 (WASH complex subunit 3)
- XK (X-linked Kx blood group antigen, Kell and VPS13A binding protein)
- YME1L1 (YME1 like 1 ATPase)
- ZNF10 (zinc finger protein 10)

Down-regulated or lower (54):
ACHE, ADCY2, ADK, APOBEC3G, ARID1A, ARID3B, ARID4B, BIN1, CACNB1, CCDC33, CCDC40, CCL5, CD33, CDH2, CHKB, CLDN11, CLINT1, CLN3, COCH, COPS8, CTNND1, CTTN, CUL5, DCAF8, DCPS,
DDX19A, DDX52, DHRS12, DOCK9, ERG28, ESRRG, FFAR2, FGF4, GAB2, GNAS, GRM1, H4C4, HBS1L, HFE, HK1, HS3ST1, ISL1, KLHDC2, NUCB2, PAK6, PDLIM2, PPP1R17, RPS5, SFN, STAT3,
TALDO1, TPI1, ZNF768, ZNF862

Gene set: CPC006 RMUGS 6H-piplartine-10.0
